Amfepramone
Homo sapiens, Enrichr library LINCS L1000 Chem Pert Consensus Sigs

Set type: genes differentially expressed after treatment with a drug or compound
Resource: https://maayanlab.cloud/sigcom-lincs/#/Download

Up-regulated or higher (245):
ACAT2 ACSL1 ALDH1A2 ALOX5 ANGPTL4 ANPEP ANXA5 AOX1 APMAP ARG2 ARNT2 ARPC1B ASPH ATP1B3 BANP BHMT2 BNIP3 BOP1 CAPN2 CCDC86 CCNB2 CD302 CD81 CD9 CDC45
CDC7 CDCP1 CDH1 CDT1 CEBPA CENPF CENPU CFB CFH CHL1 CILP CLEC11A CLGN CNIH3 CNIH4 COL1A2 COL6A1 COQ8A COTL1 COXFA4L2 CRYBG1 CSRP2 CST6 CTSZ CYP4B1
DACH1 DCT DEGS1 DHFR DIRAS3 DNMT1 DTL E2F2 EEF1D EIF4A3 EIF5B ELOVL6 EMP3 EPS8 ESPL1 F12 FABP6 FABP7 FADS1 FADS2 FAM13A FAM216A FAM234B FASN FBXO28
FCER2 FEN1 FJX1 FKBP11 FKBP4 FOXM1 FXYD5 G0S2 GAL GALNT14 GANAB GINS1 GINS2 GNAI1 GNAS GOLIM4 GRB14 GSDME GSTT1 GTF3A GUCY1A1 HACD1 HAT1 HILPDA HLA-DQA1
HOXC10 HOXC6 HSD11B1 IGFBP4 IL11 IL27RA IMP3 IPO13 ITGAE ITIH5 KANSL2 KCNJ8 KCNK3 KCNN2 KHDRBS3 KIF14 KLHL41 KLK2 KMO LGALS1 LIMCH1 LMNB1 LOX LPXN LTF
LY6E MAT2A MBP MCAM MCM2 MCM3 MCM5 MCM6 MELK MMP1 MOK MTCH2 NAXD NCAPD3 NETO2 NFKBIE NMU NOL4 NOX4 NPTX2 NR2F2 NUDT9 NUP85 NUSAP1 NVL
OBSL1 OXA1L P3H2 PAK1IP1 PAX8 PBX3 PCGF2 PCLAF PCNA PCOLCE PCOLCE2 PDE4A PDGFRL PEX11A PID1 PKM PLAAT1 PLAAT3 PLAT PLEKHA5 PLOD2 POLE2 PPP1R1A PRC1 PRKAR2B
PRPF19 PRPF4 PRR16 PTP4A3 PTX3 PUF60 RAB31 RARRES2 RASGRP2 RBM34 RET RLN1 RNH1 RRAD RRM1 RRM2 RTN2 SCUBE2 SDC2 SERPINF1 SGCE SHLD2 SHOX2 SLBP SLC1A1
SLC20A1 SLC2A10 SLC3A1 SLC43A3 SLC4A4 SLC7A5 SLC7A8 SNRPB SPON1 SPON2 SPRY4 SRSF7 STC1 STEAP3 TCL1A TEAD4 TENM1 TFRC TGFBI TIMP4 TK1 TMEM158 TMEM176A TMEM176B TMEM45A
TMEM51 TMPRSS3 TMSB15A TMT1A TMX4 TNNI1 TRAPPC3 TSPAN12 TTN TUBB TUBB4B TXNDC9 TYMS USP13 VCAN VEGFA VLDLR ZBTB18 ZFPM2 ZWINT

Down-regulated or lower (248):
ABCG1, ABCG2, ABLIM1, ACOT13, ACTA2, ACTG2, ADGRG2, ADGRG6, ADI1, AGAP1, AGR2, AIM2, AKR1B10, AKR1C3, ALCAM, ALDH1A1, ALDH5A1, AMIGO2, ANXA1, AP2B1, AQP1, AQP3, ARAP2, ARHGAP25, ARHGAP5,
ARHGEF3, ARPP19, ARPP21, ATP10B, ATP6V1D, ATP9A, AUTS2, BCL11B, BCR, C1QA, C1QB, CA2, CADM1, CALB1, CALM3, CAMK2N1, CASP10, CAVIN2, CCDC6, CCDC92, CCL5, CCN2, CCNB1, CD3D, CD48,
CD8A, CEACAM5, CEACAM6, CHIT1, CLDN10, CLDND1, CLINT1, CLU, CNN1, COBL, COL14A1, COL15A1, COL2A1, CPD, CRISP3, CSF2RB, CST1, CST3, CSTA, CXCL10, CXCL11, CXCL13, CXCL9, DAPK1, DAXX,
DCBLD2, DEFB1, DEPTOR, DHRS2, DKK1, DKK3, DLK1, DLX5, DNAJC12, DNAJC6, DSP, ELL2, ENC1, ENPP2, EPAS1, F2R, F2RL1, FABP4, FAM171A1, FEZ1, FGF13, FGFR3, FMO2, FOXO1, FSCN1,
FUCA1, FUT8, GALC, GALNT10, GALNT12, GAPDH, GASK1B, GBP1, GCH1, GCNT3, GIMAP5, GLUL, GOLGB1, GPNMB, GPX2, GZMA, HMOX1, HOMER1, HOPX, HPGD, HSD17B11, HSPA1A, HSPA8, HSPG2, ID1,
ID4, IDE, IFI27, IFIT3, IFITM1, IL13RA2, IL18, IL2RG, IRS1, ITK, ITM2A, JAG1, KIF1B, KLF5, KLK10, KLK11, KRT14, KRT23, LAPTM4B, LCN2, LMO3, LPCAT4, LTBP2, LY96, LYZ,
MAN2A1, MAP7, MARCKS, MEIS1, MEIS2, MGST3, MN1, MUC5AC, MUC5B, MYCN, MYLK, MYRF, NBAS, NEBL, NEDD9, NLRP2, NOTCH1, NQO1, NQO2, OASL, OGA, OPTN, P2RY13, PASK, PDP1,
PDZD8, PEG3, PENK, PERP, PEX11B, PIP5K1B, PLP1, PPP1R13B, PREPL, PRKCQ, PRKD2, PRR4, PTGS2, PTP4A1, RAB11FIP1, RAB32, RAPGEF2, RASGRP1, RELB, RGS4, RHOB, RNASET2, RPS27L, RPS6KA2, RSAD2,
S100P, SAT1, SCAMP1, SCGB1A1, SEL1L3, SELENOW, SERPINA1, SERPINB1, SIK1, SIRT3, SLAMF7, SLC12A2, SLC25A14, SLC27A2, SLC6A14, SLPI, SNAP23, SNAP25, SPP1, SRC, SST, ST6GALNAC2, STAT4, STATH, SV2C,
SYT1, TAC1, TCN1, TESC, TFDP2, TGFBR2, TGIF1, TM4SF4, TMOD3, TOX, TP63, TPD52L1, TRAT1, TRIM29, TSPAN13, TSPAN8, UQCR11, VSIG4, VSNL1, VWF, WLS, YPEL5, ZFP36L2
